GSE169152 5 V 2 IBRUTINIB HUMAN
Homo sapiens, Enrichr library RummaGEO DrugPerturbations 2025

Study: GSE169152
Set type: genes differentially expressed after treatment with a drug or compound
Resource: https://rummageo.com/

Up-regulated or higher (283):
MCTP2, NQO1, PLA2G6, RPS6KA2, CDH17, DENND11, CCNDBP1, NEMP2, CHST15, TRIM4, ZFP90, MMP12, SECISBP2L, ST3GAL5, TIPE3, MAN2C1, HAPLN3, ZKSCAN4, CXCR4, FIG4, OR52E4, CTSO, S100PBP, IRF1, HLA-DRB3,
NBR1, CCDC174, DSCAM, MDM4, BMF, ERBIN, TSPAN8, MEF2A, L3MBTL3, ABCA1, C5orf34, PIGU, TCF7L2, CMC1, GALNT15, TGOLN2, ARMCX4, WASHC4, IFT56, TOP2B, RAG1, GCSAM, YPEL5, CASD1, RGN,
BTG2, TMTC1, CCDC127, ZNF84, VLDLR, TBCK, DYNC2I1, RAB3GAP1, EDEM1, FAN1, RMI2, IFRD1, ERVV-2, SNX19, ESRRG, HBP1, SMAD7, LTB, TAPT1, PSAT1, BST2, RBL2, ULK4, ZNF354B, STAMBP,
ACTG2, NADK2, CATSPERG, OPTN, SERINC1, PROCA1, HLA-DRB4, ASS1, RIMKLB, SLC35D1, ETV5, ZKSCAN3, SEPSECS, ATF5, TASOR, ITGA6, GPX8, APOBEC3A_B, SLC35E2B, TRIM73, CPLANE1, PCDH9, RIMS3, GRID2IP, AARS1,
GZMK, KDM5D, SUSD3, SLC3A2, MFGE8, CRTAC1, TTC3, ITM2B, OGFRL1, IFNAR1, RCSD1, AGAP1, ZNF772, TATDN1, MKRN1, H3C7, ZNF433, GRAP, LNPEP, AKIP1, ACSF2, WDR45, CALCOCO1, JDP2, ELMOD2,
RABL2A, UNKL, GBP4, CFHR3, ARHGAP19, GLYAT, INVS, ZNF543, CEBPG, IFI35, GTF2IRD2B, KLRC4-KLRK1, KHNYN, VHL, CPAMD8, UPK1A, STX7, DMXL2, CLCN3, XPOT, PRSS57, CLCC1, GABBR2, RNF170, TRAPPC6A,
HIPK3, SLC7A11, ARPP21, TSPOAP1, FLCN, RFX3, SPPL2A, KRCC1, PIP4K2B, NEMP1, SERINC5, NCOA7, CATSPERD, MAP1LC3B, PRSS37, USP38, MYO7B, PDGFRA, XPA, CFAP97, PLEKHG3, YPEL1, COL9A3, PIK3CA, NBPF10,
ARRDC3, ING4, ZBTB18, WFDC12, ZFYVE16, PRKCZ, ARHGAP9, ANGPT2, ERLIN2, TCEANC2, HRK, SLC38A2, NEK9, RPAP2, ADAMTS14, ZNF345, ANO6, LMO4, FHIP2B, C1QTNF1, PCMTD1, ANGPTL3, PDCD4, ZSCAN18, CD109,
PHACTR3, MYO15B, OGA, NCF4, SFTPA2, WARS1, ID4, CHI3L1, FILIP1L, GNG14, RNASET2, TTC21A, DUSP6, LMF1, PHYH, PBXIP1, AMZ2, VEGFA, ARIH1, PCK2, UXS1, ADA2, DDIT4, ADGRL3, DDIT3,
DCT, NEIL1, APOL6, TP53INP1, HLA-DMA, PCMTD2, IKZF2, DTNBP1, CD79B, RIPOR2, PHKB, EPDR1, SLC16A6, CC2D1B, SPRING1, SERINC3, SEC63, SLC6A9, TMCO4, NBPF12, PHC3, TNFSF18, B3GNT5, TMEM128, SLC12A6,
PDE4B, NFATC4, SLFN5, INHBE, C5, ATM, EZH1, ABCD4, SP4, NT5C2, GSTZ1, UTY, YPEL3, PIGG, PBLD, CREB3L4, ARHGEF6, UTRN, SMIM14, GKN1, NMNAT1, CLCN4, TPST1, KLHL24, ANKEF1,
ACER1, DNASE1L1, NPIPB7, CD24, ATOSA, PPP1R36, MAN1A1, TBC1D10C

Down-regulated or lower (420):
URM1, PIF1, KIF1C, HAP1, KIAA1671, PLK1, RFC5, DDN, SCO1, TYMS, MBNL1, LGR6, TPM3, FADS2, TRUB2, HNRNPD, PGK1, B3GNT2, CDCA2, POU2F2, PDGFRB, LRRC59, C19orf53, TIMM50, DLAT,
EIF4EBP2, CRELD2, HNRNPM, PRPF4, PPP1CC, CBFB, PARPBP, TRHR, MTHFD1, EIF4A1, MCM7, PRKCA, OXCT1, OPA3, WDR5, NFS1, BLM, MAPKAPK2, RABL3, P2RY8, RAB20, CLCN6, TUBA4A, IL2RG, LYZ,
CLPB, RHOB, SCMH1, PAG1, CRTAM, CEP164, NNT, PPAN-P2RY11, MAPK6, CCT3, NAA15, CCDC69, USP14, BCL2, SPAG5, PIK3AP1, GDF15, VPS37D, CDK14, POLR2J, GTF3C2, CDH24, NUP93, KPNA3, DNAAF3,
ATP5MC1, MMAB, GABRR2, PSMD2, TEAD4, S100A4, CNTN3, ESAM, IPO11, RGMA, HDAC3, SCNN1G, EIF4G2, ELAC2, HSPA9, PDIA6, HSP90AB1, HMGCR, CYB5D1, KDM1A, NUP133, PNO1, ZNF784, WDCP, MPC1L,
MEF2C, DCAF4, PSMB3, STARD7, ANXA6, FPGT-TNNI3K, PPIF, INO80C, VCL, PCCB, PPM1G, PTPN6, CDC37, CATSPERZ, CHKA, BUD23, ACLY, GSPT1, IPO5, NUP205, HNRNPAB, PIK3R3, CLTC, TNFSF9, NCAPH,
DAZAP2, DDX47, TFRC, KLHL33, KIF20A, ADD2, HNRNPU, MRPS15, DDX23, SHPK, CCNK, TAF6L, PTPRA, IL7R, RFC3, BTBD6, MOGAT2, PSMD6, WDR36, RRP7A, PRR11, IL4, LMBR1, MSMO1, DHRS2,
MCRS1, CCNJ, DIAPH3, PDIA3, TCP1, VPS37B, EIF6, CCNF, KLF6, NCOR2, LRIG3, AK4, PSMD11, DOC2A, NEK2, GMPS, PKM, SLC25A44, ACY3, HDAC9, RPUSD2, MRTO4, MRPL39, TSR1, PIMREG,
LYPLA2, TPM4, BUB1B, SRRT, ABCG2, TOE1, ZFP36L1, KCTD17, NUFIP1, PLPBP, GRPEL1, CD180, KIF11, DPH2, ITGB1BP1, ISM1, MTCH2, PEBP1, WDR46, LRPPRC, CLEC11A, FAM241A, ASPM, CDPF1, TRMO,
TNFAIP3, PPY, SOX4, PTEN, COG2, DHCR7, DNAJC11, EFTUD2, SLC25A32, NMT1, TSLIG3B, DRAP1, SAFB, CDC20, TGFBR2, NRROS, CHI3L2, ATXN7L3, YWHAB, DNMT3B, SOWAHD, AURKA, NCAPG2, RANGRF, GFM1,
KMT5A, LDLR, EIF3B, MED8, TRIP13, SNX22, BLMH, PYDC1, CCT7, PCSK7, CENPA, MRPL41, TRPV2, MRPS18A, PTPN7, NRARP, DDX39A, TIMP2, PPP1R9B, NLRC5, ENOPH1, MT1H, WDR77, YBX1, ERCC6L,
KRI1, CCNA2, NOC4L, PSMD1, KARS1, MRPS9, SUMO2, PHGDH, MRPL37, KIAA0930, STT3B, MALSU1, MRPS27, USP5, NUDT16L1, MCAM, EZR, NDUFV1, SEPTIN6, PES1, RNF220, CYP51A1, SQLE, VAV1, SHANK1,
FTSJ3, NOP9, EARS2, ELAVL1, TOX4, GORASP2, KPNB1, SAFB2, HEATR3, RRM2, PRMT5, ETS2, PSMB2, E2F8, GRWD1, SORCS1, PATE4, FDPS, ARF1, LDHA, CTPS1, SYNCRIP, NSUN2, COBL, GDF11,
NUP98, CSE1L, PLD4, ATP5F1B, MCL1, CASQ1, TAF5L, CTCF, PTK2B, EIF5AL1, NAA50, SSRP1, CORO2B, SNRNP70, NUDT14, NUP62, ATP5F1A, CENPN, SCD, SRSF9, DDX19A, PHACTR1, TFIP11, MTHFD1L, WAPL,
NOP14, VDAC1, MYO16, CRCP, NRAS, PPIL1, SKIC3, LCK, TXNL4A, RPUSD4, PNMA1, SEMA3F, FDFT1, SLC2A5, CCAR2, TPRN, HYOU1, CCT6A, ARRB1, ZC3H7A, UBE2J1, STARD4, RABGAP1L, DNAJB12, ERG28,
BUB1, HSPA4, COPB2, KCNMB3, TBC1D14, CDR2, AKR1A1, HMGCS1, CROT, YWHAQ, PARP1, ENO1, GRID1, STIM2, INSIG1, EIF2S3, RHOA, RAP1GAP2, UBE2G1, AURKB, PLEKHO1, LMNB1, IMPDH2, CHML, NSDHL,
PRG2, CIAO1, ECSIT, SLC25A3, PSMC4, HSPA5, PTPN1, SLAIN1, HNRNPL, KIF14, GBE1, YWHAG, SNTA1, EIF3I, DDX56, DYRK3, UTP15, IRAG2, AMMECR1, NUDT5, MVD, MPP2, CDCA5, LYN, MEMO1,
MUSK, RRP1B, CDRT15, TNFRSF6B, CNTN2, ARL4D, ABCF2, MVK, HSH2D, NR3C1, SF3B2, KPNA2, ALDH3A2, NKRF, QARS1, PRPF31, PALM2AKAP2, MCTS1, UQCRFS1, FASTKD2
